# CPC005 VCAP 24H-dihydro-7-desacetyldeoxygedunin-10.0

Organism: Homo sapiens
Source: Enrichr library LINCS L1000 Chem Pert
Set type: genes differentially expressed after treatment with a drug or compound
Resource: https://clue.io/

Up-regulated or higher (25):
- AAGAB (alpha and gamma adaptin binding protein)
- ABCA5 (ATP binding cassette subfamily A member 5)
- ABCA6 (ATP binding cassette subfamily A member 6)
- ADH5 (alcohol dehydrogenase 5 (class III), chi polypeptide)
- AHR (aryl hydrocarbon receptor)
- ANP32A (acidic nuclear phosphoprotein 32 family member A)
- APOE (apolipoprotein E)
- ARHGAP28 (Rho GTPase activating protein 28)
- ARID5B (AT-rich interaction domain 5B)
- ASIC2 (acid sensing ion channel subunit 2)
- ATF7IP (activating transcription factor 7 interacting protein)
- CA12 (carbonic anhydrase 12)
- CCDC144A (coiled-coil domain containing 144A)
- DEFB1 (defensin beta 1)
- JPT2 (Jupiter microtubule associated homolog 2)
- KIF17 (kinesin family member 17)
- LDHC (lactate dehydrogenase C)
- ME2 (malic enzyme 2)
- PIK3R3 (phosphoinositide-3-kinase regulatory subunit 3)
- PLS1 (plastin 1)
- PROS1 (protein S)
- PSMD9 (proteasome 26S subunit, non-ATPase 9)
- SHTN1 (shootin 1)
- SPAG1 (sperm associated antigen 1)
- TRAPPC6A (trafficking protein particle complex subunit 6A)

Down-regulated or lower (29):
- ALDH18A1 (aldehyde dehydrogenase 18 family member A1)
- PLXNB2 (plexin B2)
- UBR5 (ubiquitin protein ligase E3 component n-recognin 5)
- CDT1 (chromatin licensing and DNA replication factor 1)
- PRDM2 (PR/SET domain 2)
- MAPRE3 (microtubule associated protein RP/EB family member 3)
- TEAD3 (TEA domain transcription factor 3)
- CUL9 (cullin 9)
- CCKBR (cholecystokinin B receptor)
- CDKN2D (cyclin dependent kinase inhibitor 2D)
- NR4A2 (nuclear receptor subfamily 4 group A member 2)
- PAGR1 (PAXIP1 associated glutamate rich protein 1)
- NRAS (NRAS proto-oncogene, GTPase)
- NTRK2 (neurotrophic receptor tyrosine kinase 2)
- ADSS2 (adenylosuccinate synthase 2)
- CACFD1 (calcium channel flower domain containing 1)
- ADM (adrenomedullin)
- ZNF83 (zinc finger protein 83)
- MVB12B (multivesicular body subunit 12B)
- DENR (density regulated re-initiation and release factor)
- PRDM4 (PR/SET domain 4)
- TADA3 (transcriptional adaptor 3)
- BEX4 (brain expressed X-linked 4)
- TRAF5 (TNF receptor associated factor 5)
- AKT1 (AKT serine/threonine kinase 1)
- DMAC2 (distal membrane arm assembly component 2)
- SPTAN1 (spectrin alpha, non-erythrocytic 1)
- SMNDC1 (survival motor neuron domain containing 1)
- ADD3 (adducin 3)
